Nr3c1 KO mouse GSE23724 sample 3014
Mus musculus, Enrichr library Gene Perturbations from GEO

Study: GSE23724
Set type: genes differentially expressed after knockdown, knockout, mutation or overexpression of the named gene
Resource: http://www.ncbi.nlm.nih.gov/geo/

Up-regulated or higher (266):
Catsperz Tgfbr3 Prkch 6820431F20Rik Vav3 Bcl6 Mtmr1 Pmel Klhl24 Srd5a1 Epha4 Cdkn2b Mc2r Lce3c Lrat Krt19 Gem Enpep C6 Ddx19a Rassf6 Mir205 Sectm1a Cilp Pcgf1
Hsd17b2 LOC100045796 Rgs5 Nbr1 Hhip Aspm Ank Cd14 Cyp2f2 Myh14 Met Gpr15lg Hpgds Zfp185 Mela Ncoa4-ps AI506816 Cxadr P4ha1 Bbox1 Twsg1 Ncf1 Gpr37 Tbc1d15 Mxi1
Gpx3 D330040H18Rik AI314180 Steap4 Lin7c Krt27 Tmsb15l Gm16136 Alox12e BC005561 Ocln Kif11 Pard3 Camp Cyp4v3 Rdh11 Adipoq Pthlh Top2b Gnptab Cldn23 Faah D11Ertd80e Cd2ap P2ry1
Ddit4 C130073F10Rik H2-Eb1 Il34 Krt34 Abhd14b Serpina3c Rab40c Ly86 Gsta4 Krtap13-20 Apoe Zfp626 Clec12b Krt77 Ccn2 Eaf2 D9Ertd292e Ednrb Wdr47 Taf1b Fads2b Rassf9 Mid2 Ctsg
Clca2 Mcpt2 Ckmt1 Tox3 F3 Col14a1 Krt26 Hnmt Chi3l1 G6pdx B830008J18RIK Ahcyl1 Krt85 Sema3d Cap1 Lrrc15 2610005L07Rik Ctse Gan Hsd11b1 Jak1 Tnmd Mup10 Rgs18 Dct
Tubb2a-ps2 Golph3l Med27 Kctd12b Sprr1a Pon3 Cd74 Cbl Slit2 Cldn10 Trim2 Trp63 Slc15a2 Rdh12 Cd9 Gm2223 Arg2 Krt25 Vnn1 Mst1 Rnase1 Vps35 Fam241b Arhgap1 Krt71
Tgif1 Fxyd3 Cd83 Lpar3 Ctnnb1 Elf5 Mbtps1 Ghr Far2 Upk3b Prr9 Arhgap18 Slc40a1 2900097C17RIK H2-Aa Krtap13-21 Oasl2 Nid2 Mcpt4 Lgals3bp Sun1 Lce3f Zfp729a Fut1 Sdr16c6
5430414B19Rik Ddx60 Fzd4 Abca1 Tyrp1 Dsc1 Cd109 Lgals9 9330177L23RIK Mob1a Myl2 2310079G19Rik Il15 Pcdh18 Tnfrsf19 Klk6 Krt73 Fgl2 Cldn8 Serpina3n Psors1c2 Rab18 Pard6g Zfp146 Sdr16c5
Trim29 Nup205 Mme Wnt3 Krt80 Krt75 Ptgfr Abcc3 Ca2 Rhbg Tchh Dsc3 Nedd4 Cfap97 Clec4n Gsta2 Slc39a10 Clec10a Gsta3 H2bc27 Exph5 Kdm3a Hcar2 Ptpn13 Fgf1
Smc1a Sema3a Plbd1 Ccl3 Tspyl4 Krt28 Gfra1 Ccng2 Dynap Mr1 Kif20a Cyp17a1 Serinc1 Nebl Zfp935 Fetub Muc15 Krtap13 Spp1 Bhlhe40 Arhgap21 Ikzf2 Cep192 Corin Mup7
Krt35 Adam17 Vdr Pex3 Rsad2 Cyp2g1 Echdc1 Gorab Eif4g1 Bglap2 Ifi27l2a Calhm5 Vcl H3f3b Alb Dock1

Down-regulated or lower (334):
Slc10a6, Gm6756, Ctla2a, Jdp2, Cbln2, Map2, Mfap5, Fkbp5, Hbb-y, Dhrs7c, 3930401B19Rik, Asb11, Ppfia3, Sdr42e1, Otop3, Slc6a4, Adgrd1, Ms4a4d, GM19270, Pamr1, C130098B18Rik, Nlrp10, Mybpc2, Mrgprb1, Gfpt2,
Efhd1, Cyp2s1, H60c, Entpd4, Gsdmc, Etos1, Pla2g4d, Gpsm1, Krt7, D130084N16Rik, Gcnt1, Il18, Sprr2a1, Smtnl1, Sprr1b, Plin4, Cela1, Snhg7, Gcsam, Csf2rb2, Lce1b, 2900046L07Rik, Casq1, Fmo2, Tnnt3,
Acp7, Efemp1, Hdc, Urah, Dapl1, Slc34a2, Stbd1, Tex264, Gm1976, Cidea, 2810427A07Rik, Ifrd1, Col7a1, Mal2, 2310043L19Rik, Cd163, Il36a, Mylk4, Serpina12, Hspb3, Slc7a5, Xdh, Cracdl, Tnxb, Nuak2,
Adh1, Ivl, 6330415B21Rik, Nt5dc2, Tmem250, Gsdma, LOC100504898, Calca, Serpinb7, Csf2rb, Dnm3os, 1200016E24RIK, Gpat3, Ca3, Sprr2i, Sult1a1, Tgm2, Zfp772, Fxyd5, 2610027H17Rik, Padi2, Spink5, Cyp2b19, Aldh3b3, Snta1,
Pabpc1, Meg3, 6030451C04Rik, Phyhipl, Yod1, Cyp2b10, Gfi1, Rbp2, Hsbp1l1, 2310076G05Rik, B230214O09Rik, Blmh, Miat, Adamtsl4, Gpld1, Vasn, Itgb3, Lce1l, Atp6v1c2, Fam25a, Cdsn, Hif3a, Arhgef37, Cacng1, Defb1,
Six1, P4ha2, Il31ra, D130051D11Rik, Rdh13, Krt8, AI464196, Fndc9, Nenf, Kprp, Rbm15, Gadl1, Gnaz, Flg, Myh1, Sprr2d, 1500032P08Rik, Tnnt1, Snord47, Per1, C77648, Capn9, Cgref1, 6430411K18Rik, Rnf225,
Il22ra2, Ces2g, Clu, Gpr65, Mlf1, Ptgs1, Nccrp1, 6720422M22Rik, Serpinb6c, Vat1, Krt6b, AA386476, Tmem40, Pkdcc, B930096F20RIK, Usp2, 7030407O06Rik, Ifitm1, Tent5b, Nkpd1, Tmod1, Lce1d, Ctsj, Kcnj12, Slco2b1,
Krt12, Lockd, Hba-x, Pi16, Krt13, Chst1, Trex2, Smpx, Lce1i, Pagr1a, Wnt2, Lce1m, Aloxe3, Bmp2, Akr1c14, Tmem229b, Akr1c18, GM19865, Lce1c, Myl7, Mymk, Mir17hg, Myoz1, Teddm3, Kplce,
Ciz1, Tmprss11f, Pdk4, Krt18, 1200015M12Rik, Asns, Sprr2a2, Igfbp6, Ecm1, Lnx1, E430024C06RIK, Plk3, G0s2, D9Ertd256e, LOC381765, Lce1h, Slc7a8, Pbxip1, A130010C12Rik, Ppara, Ggct, Sybu, Sdcbp2, Gjb6, Actn3,
Ces2f, Rassf5, Cyp26b1, Sec14l5, Mettl21e, Pygm, Tmprss13, B830012L14Rik, Synpo2l, Ckmt2, Dmpk, Lce1f, Myl3, Chga, 5930427L02Rik, Klk1b9, Actn2, Elovl7, Alox12b, Dancr, Lcp2, Kcne3, Alas2, Ctla2b, Rnf128,
Krt78, Grap, A230058F20Rik, Tmem117, Timp4, Lce1a1, F630007L15Rik, 8030497I03Rik, A930004J17Rik, Gsto1, Myom3, Lrg1, GM19586, Tnnc1, 6030422H21Rik, Nmb, Gjb2, Zbtb16, Vwf, Lce1g, Lyve1, Pgam2, Mgp, Klk1b26, Ly6a,
Rptn, Rnase2b, 5730411F24Rik, Itpripl2, Tac1, Mirg, Ctnnbip1, Tmigd1, Casq2, Hopx, Il1a, Retreg1, Pla2g5, Pgm2, Xlr3b, Dusp5, Tcf23, 8030494B02RIK, Socs2, Rtl3, Fam3b, Xlr4c, Stfa2l1, Cacna1s, Gjb4,
Dexi, Fcna, 3110047M12Rik, Sln, Lce1a2, Col5a3, Lrrn4cl, Gm94, Serpinb3c, Cpa4, Slc6a19, Fmo1, Gramd1c, Rnf208, Selenom, Nr3c1, Tuba4a, Sprr2h, Anxa11, Myh8, Kcne5, 1110002E22Rik, 1110006E14RIK, Myom1, LOC100505027,
Aldh1a1, Nfe2, Ang, Sack1g, Slc35d3, 5830436I19RIK, Cmklr2, Slc27a4, Cckar
